Organism: Mus musculus
Source: Enrichr
Each entry lists gene signatures collected for Huntington's disease research.

Hexb, Vdr, Ptprr, Pigx, Shmt1 (Genes Changed In Induced Q74 PC12 Cells Treated With PromISR-3 Vs Vehicle GSE119557)
Cpne9, Lamp5, Susd2, Prdm8, Plk5, Ddit4l, Prnp (Genes Changed In Prefrontal Cortex Of N171-82Q Mice GSE107613)
Mllt3, Tuba8, Fmn2 (Genes Down-Regulated In Expression In MPI 118Q Knock-In Spinocerebellar Ataxia Type 6 Mice Vs WT Mice GSE61908)
Aldh2, P2rx7, Adam1a, Ubc, P2rx4, Msi1 (Genes Down-Regulated In Expression In Brain Stem Of Atxn2 Knock-In Spinocerebellar Ataxia 2 Mice GSE39640)
Adora2a, Penk, Pde10a, Scn4b, Gpx6, Ryr1, Gpr6, Slc4a11 (Genes Down-Regulated In Expression In Caudate Nucleus Of 18 Mon HdhQ150 HD Mice GSE32417)
P2rx7, Adam1a, Ubc, P2rx4, Nipsnap2 (Genes Down-Regulated In Expression In Cerebellum Of Atxn2 Knock-In Spinocerebellar Ataxia 2 Mice GSE39640)
Ap1s3, Mobp, Flywch1, Lmod2, Rbp3, Opalin (Genes Down-Regulated In Expression In The Brain Of Mbnl1 KO Myotonic Dystrophy Mice GSE39911)
Slc12a8, Laptm4b, Fxn, Ighm, Ighg1 (Genes Down-Regulated In Friedreich Ataxia Markers In Lymphoblast Cells GSE5040)
Creb5, Mrap2, Dok7, Epn3, Ttc22 (Genes Down-Regulated In HD Grade 3 Markers In Human Cerebellum (HG-U133B) GSE3790)
Dusp4, Egr4, Gpld1, Zp2, Lamb1, Scg2, Dclk1 (Genes Down-Regulated In HD Markers In Human Cerebellum (HG-U133B) E-AFMX-6)
Smarca4, Rccd1, Mapk1, Kdg4, Cacna1g, Ccdc85b, Sema4d, Prdm16 (Genes Down-Regulated In Human Blood Methylation Profiling In Fragile X Syndrome GSE41273)
Gask1b, Ago4, Camkk2, Clspn, Fst, Col6a2, Rasgef1c (Genes Down-Regulated In Influence Of TP-10 On Striatal Expression In WT Mice GSE40377)
Hnrnpab, Slc38a1, Dync1i1, Nnmt, Tuba1c (Genes Down-Regulated In Myotonic Dystrophy 1 Vs Non-Myotonic Dystrophy Markers In Human Skeletal Muscle GSE48828)
Azin2, Tpd52, Elovl7, Aim2, Htr2c (Genes Down-Regulated In Astrocytes Of HdhQ50 Vs HdhQ20 PMID32681824)
Ankrd17, Grb14, Plp1, Rps2, Msmo1, Ermn, Fabp5, Tmeff2 (Genes Down-Regulated In Corpus Callosum Of BACHD Vs WT Mice PMID31015293)
Dio2, Susd2, Nefl, Nefh, Slc5a7, Pcdh9, Stk32a (Genes Down-Regulated In Inferior Olive Of 5 Week Old ATXN1[82Q] Vs WT GSE122099)
Coro6, H2az1, Col11a1, Meg3 (Genes Down-Regulated In Medulla Of 18 Week Old WT Mice Vs Atxn 1 154Q/2Q Mice Both Treated With Vehicle GSE114674)
Lmx1a, Ggh, Nqo1, Rhpn2, Wdr72, Cab39l, Cdkn1c, Apod (Genes Down-Regulated In Pons Of 18 Week Old Atxn 1 154Q/2Q KI Mice Treated With ASO Vs Vehicle GSE114674)
Apob, Grk4, Gc, Tat, Alb, Fgg, Cyp1a2 (Genes Up-Regulated In CAG Length-Dependent Genes In 2 Mon Mouse Cortex PMID26900923)
Slc45a3, Enpp1, Gpr101, Sfmbt2, Otud7b, Wt1, Tmem163, Exph5 (Genes Up-Regulated In Expression In 24 Mon YAC128 HD Mice GSE18551)
Dusp4, Per2, Gpr3, Gpx3, Spry4, Hsd11b1, Per3, Nr1d1 (Genes Up-Regulated In Expression In Cic Mutant Spinocerebellar Ataxia 1 Mice GSE32051)
Olfm2, Gng4, Ntsr1, Nfya, Cirbp, Scn9a, Prnp, Camk2n2 (Genes Up-Regulated In Expression In Hippocampus Of 10 Wk N171-82Q HD Mice GSE44306)
Lats2, Lratd2, Rfx4, Gabrg1, Oprk1 (Genes Up-Regulated In HD Grade 2 Markers In Human Cerebellum (HG-U133B) GSE3790)
Aqp1, Bbox1, Aqp4, S100a8, Zbtb16, Cd44, Etnppl (Genes Up-Regulated In HD Markers In Human Cerebellum (HG-U133B) E-AFMX-6)
Mmp14, Spire2, Sarnp, Ccdc69, Ppard, Ubn1 (Genes Up-Regulated In Myotonic Dystrophy 2 Markes In Human Hippocampus GSE68890)
S100a11, Bmp2 (Genes Up-Regulated In NES-Q28 Vs NLS-Q28 Changed Genes In PC12 Cells GSE26933)
Ddx3y, Ryr3, Basp1, Alcam, Uty, Marcks, Casp3, Gas2 (Genes Up-Regulated In NLS144 Changed Genes In Cerebellum Of 10 Mon S46 HD Mice GSE3248)
Slc44a5, Marcks, Snca, Synpr, Necab1 (Genes Up-Regulated In Cerebellum Of 5 Week Old Atxn1[154Q/2Q] Vs WT GSE122099)
Cst3, Apoe, Gprasp1, Ahi1, Mdh1 (Genes Up-Regulated In dSPNs Of HdhQ111 Vs HdhQ20 PMID32681824)
Cd37, S100a4, Angpt2, Cd74, Blnk, Olr1, Map4k2, Bmp2k (Genes Up-Regulated In Hippocampus Of Alzheimer Disease Patients PMID17052803)
Rnf152 (Genes Up-Regulated In Striatum Of 4 Week Old R6/1 Vs WT GSE139847)
Rnf152 (Genes Up-Regulated In Striatum Of 8 Week Old R6/1 Vs WT GSE139847)
Sfi1, Fbln7, Tph2, Cfap74, Mrps22, Dcc, Slc7a13, Nrap (Genes With Both An Increase And Decrease Of SUZ12 Binding In Their Promoter Regions In Corpus Callosum Of BN Vs BACHD Mice PMID31015293)
Osbpl10, Cacna1b, Sfi1, Cdkn1a, Pigk, Creg1, Osbpl5, Myom3 (Genes With Both An Increase And Decrease Of SUZ12 Binding In Their Promoter Regions In Corpus Callosum Of BN Vs WT Mice PMID31015293)
Pms1, Mlh1, Brip1, Msh2, Nbn, Msh3, Msh6, Pms2 (Interstrand Crosslinking Step 1: DNA Interstrand Crosslink Recognition (Mismatch Repair Proteins) CHDI110)
Ddb2, Cetn2, Rad23b, Xpc, Rad23a, Ddb1 (Interstrand Crosslinking Step 1: DNA Interstrand Crosslink Recognition (Nucleotide Excision Repair Proteins) CHDI110)
Blm, Top3a, Rmi2, Rpa1, Rmi1 (Interstrand Crosslinking Step 2: Fanconi Anemia Signalling Of Crosslink Damage (BLM Complex) CHDI110)
Lig4, Prkdc, Polm, Xrcc6, Pnkp, Xrcc4, Xrcc5 (Interstrand Crosslinking: Non-Homologous End Joining CHDI110)
Fos, Rnd3, Galntl6, Bdnf, Arc, Rcan2 (Markers Absent From L2 Ngb Glutamatergic Neurons PMID26727548)
Galntl6, Tafa1, Etv1, Crym, Hsd11b1 (Markers Absent From L5 Uma Glutamatergic Neurons PMID26727548)

Collection: HDSigDB Mouse 2021
